BA-29-GH49_0.01uM
Homo sapiens, Harmonizome dataset NIBR DRUG-seq U2OS MoA Box Gene Expression Profiles

Dose=0.01uM, Orforglipron targeting GLP1R (Novartis, 137319706)

Link: https://pubchem.ncbi.nlm.nih.gov/compound/137319706
Set type: drug perturbation
Association: gene-drug perturbation associations by differential expression of gene following drug perturbation
Measurement: gene expression by RNA-seq

Decreased expression (1):
- CALM2 (calmodulin 2)
